# HDAC7

Organism: Homo sapiens
Source: Enrichr library LINCS L1000 CRISPR KO Consensus Sigs
Set type: genes differentially expressed after knockdown, knockout, mutation or overexpression of the named gene
Resource: https://maayanlab.cloud/sigcom-lincs/#/Download

Up-regulated or higher (246):
ACTA1, ACTA2, ADD3, ADO, AK4, AKAP12, ALDH3B1, ALOX5AP, ANXA1, ANXA11, ANXA3, AOC1, ARHGEF3, ARHGEF6, ASNS, ASS1, AZU1, BAMBI, BCAT1, BHLHE41, BIK, BTG1, CALB1, CAPN3, CCDC6,
CD59, CDH2, CDH3, CDKN1A, CDV3, CEMIP, CFI, CHAC1, CHI3L2, CHST15, CLCN4, CLDN10, CNOT4, COQ8A, CORO1A, CRYAB, CRYBG1, CSRP2, CSTA, CTSD, CX3CR1, CXCL1, CXCL2, CXCL3, CXCL8,
CYBA, DACT1, DEFB1, DEPP1, DHRS2, DKK1, DNAJB9, DOK5, EAPP, EFEMP1, EGR2, ERAP2, ETHE1, F3, FABP5, FABP7, FERMT1, FEZ1, FN1, FOSL2, FOXC1, FSCN1, FST, FXYD3, G0S2,
GABRP, GALNT3, GAP43, GATA6, GMDS, GNAQ, GPM6B, GPRC5A, GRN, GSTM3, HERC6, HSPA1A, HTRA1, ICAM2, IFI27, IFI44, IFI44L, IFI6, IFIH1, IFIT1, IFIT3, IFRD1, IGFBP4, IGFBP6, INHBA,
INPP4B, IRF1, IRF7, ISG15, ISG20, ITGAM, ITGB4, JAK1, JPT1, KCTD12, KHDRBS3, KIF5C, KLF10, KLK10, KLK11, KLK6, KRT14, KRT19, LAMA3, LAMB3, LAMC2, LAMP3, LCN2, LGALS3, LIPG,
LTBP1, LTF, LYPD1, MAFF, MAOB, MAP4K4, MET, MEX3C, MGP, MID1IP1, MMP7, MNDA, MRPS16, MSMO1, MX1, MYB, MYBPC1, NDFIP1, NEU1, NMI, NMRK1, NRBF2, NRCAM, NT5E, NUDT4,
OAS2, OSBPL1A, OSBPL9, PADI2, PDZK1IP1, PELI2, PHLDA1, PLAAT3, PLAAT4, PLAUR, PLBD1, PLLP, PLSCR1, PMP2, PNMA2, PODXL, PROM1, PTHLH, PTPRE, PTPRK, PTTG1IP, PTX3, RAB11FIP1, RBM34, REEP5,
RGCC, RHOD, RNASET2, RPS26, RRAGD, RSL1D1, RTP4, RUNX1, S100A10, S100A11, S100A12, S100A14, S100A8, S100A9, S100P, SAMD9, SELPLG, SERINC5, SERPINA1, SERPINB1, SERPINE1, SFRP4, SH3YL1, SLC15A2, SLC16A4,
SLC1A1, SLC25A46, SLC2A10, SLC2A5, SLC6A14, SLC7A11, SLN, SLPI, SORL1, SOX9, SPATS2L, SPINT2, SSBP2, STAR, STAT1, STC2, TACSTD2, TARP, TDRD7, TGFA, TJP2, TM4SF1, TMC5, TMEM176A, TMPRSS3,
TNFAIP3, TNFSF10, TNIP1, TNNC1, TOX, TP53I3, TPM4, TRIM16, TRIM22, TRIM29, TSPAN1, TSPAN8, TTN, UBE2L6, UPP1, VAMP8, VAT1, WASL, YPEL5, ZFP36L2, ZIC1

Down-regulated or lower (246):
DLX2, GNAS, CCL5, APOD, INA, DCLK1, DNAJA3, ZNF750, ZMYND8, UGT2B17, TWIST1, CYC1, COL4A5, AMPH, SLIT2, HLA-DMB, COLEC12, ECHDC2, BCHE, CHN1, ERGIC2, SCGN, NFATC3, PDE10A, KIF20A,
CNPY3, EXPH5, KANK1, SRC, INPP5A, TMEM158, KCNK3, RETREG1, IRF8, TM7SF2, CCL19, PLPP1, SERPINF1, MAPK10, TNC, PPOX, GRIA2, HLA-DOB, MMP9, LDOC1, FAM13A, PBX1, PCGF2, AKT1, SLC19A1,
FASN, PCSK1, ASPN, COL6A2, SUB1, TBC1D9, TBL1X, CES3, RNF43, FSD1, BANK1, HOXC6, PRKCB, HNRNPH1, SLC29A1, ATP2A3, CD40, PCP4, UGT2B28, NUMA1, AQP3, CDK2AP1, CBX7, GNG12, APLP1,
RBM26, NT5DC2, MAP7, CELF1, PTGER3, GSTA1, UBB, CSAD, UPK1B, GABBR1, NFAT5, HSPB1, CACNB2, SYT1, ALDH1A1, RAB26, PTGIS, MAOA, TCF4, BTBD3, KANK2, SNAP25, OLFM1, CHP2, CYP3A4,
TGFBR3, SLC2A4RG, LMNB2, ATP1B3, CD36, UGT2B15, PSIP1, LAMA5, TSPAN9, PCLAF, PCK1, SNTB2, PDHX, FGFR1, CCL21, EFNA5, TLE2, ADAMDEC1, PON3, NUCKS1, COL15A1, DPT, SDC2, FARP1, ABCC4,
ZNF160, GPNMB, HMGB1, PRKCZ, EMP3, MEIS2, PAFAH1B1, PAX6, CGA, CDC25B, LOXL1, ZNF721, SPRY1, TK1, FUT1, CYP2A6, GINS1, COL3A1, PCLO, CD8A, NPTX1, FADS2, RRBP1, CPS1, SLC26A2,
MCF2L, LIG1, ABCC5, HBB, COL4A6, GUSB, ESR1, OPHN1, SERPINB9, TRA2A, SFRP1, DLX5, CPB1, CBX6, CXCL9, CAMKK2, EML3, TNPO2, NOVA1, STX4, PRDX2, FZD6, CA11, CELSR1, MCOLN1,
RTN1, SLC7A8, SFTPA2, ENPP2, CD209, GREM1, STAP1, HNRNPA1, MEOX1, CALD1, ATP5F1D, IKBKE, FBXW12, NINL, GOLT1B, NME4, JCHAIN, SNRNP70, GNA11, RERE, NTS, DDX46, FBN2, TGFBI, MAGEA3,
NNMT, TLE5, SFTPC, DSC3, ISYNA1, CYP1A2, DEGS1, NAV2, TENT4A, SPOCK1, TIMELESS, SELENBP1, CHGB, STUB1, LGALS1, HNRNPL, RRAGA, CEACAM5, ZNF611, PRR11, AADAC, ACO1, RHOT2, CRYM, HLA-DPB1,
LMO3, PPARG, ALDH3A2, NVL, SLC6A8, HACL2, ROR2, S100A4, NUTF2, FOXF1, CXCL14, CKB, HPGD, SCD5, HOXB2, IDO1, ECI1, HDC, CIT, SDF4, PLIN2
